Organism: Homo sapiens
Source: Enrichr library LINCS L1000 Chem Pert Consensus Sigs
Set type: genes differentially expressed after treatment with a drug or compound
Resource: https://maayanlab.cloud/sigcom-lincs/#/Download

Up-regulated or higher (243):
NMI, KRCC1, PRPS1, MRPL39, IQGAP2, CFB, BBOX1, RPP40, ITM2A, ALDH6A1, DKK3, F8, LYRM4, MYCL, GFAP, PAK1, AK5, MAL, DRC9, RPS5, CEBPG, KRT5, IL32, TUBB2A, AGPS,
MRPS35, HSP90AA1, CCL5, CFAP20, CXCL1, PMP2, MAPK1, ERAP2, KRT6A, PLBD1, CXCL3, PFKP, CD2, ANXA1, IFRD2, PARP2, CKS2, GRIA2, SLC1A4, CLDN8, PADI2, VLDLR, SNCA, CX3CR1, PLOD2,
RNF167, HSPD1, RCAN1, RTP4, S100A8, ABLIM1, NDRG2, KLK11, SLC16A1, CCNA1, TIMM22, TF, ECI2, PSMB8, DAXX, ALDH1A2, HSPA8, CD9, LAMP3, CCNG1, KRT15, SLC2A5, PGAP3, PLEKHB1, GAP43,
FNTA, PSMB9, FYB1, NDP, CCNA2, STK38L, NRN1, FAIM, SMC2, CRIP2, TNFSF10, GINS1, PALMD, RNF125, TLK2, CCNB1, SMC1A, SLC4A4, COXFA4L2, KRT13, VRK1, GPR88, CORO1A, CDC42, BPHL,
MAOB, KLRC3, GZMB, MLF1, MT1M, RRS1, BCHE, ADRB2, SPRR3, ERGIC2, PLGRKT, NDFIP1, DAZAP2, S100A10, ACYP2, S100A2, PSME1, CST7, DEFB1, SPAG4, EYA2, FGF1, FAIM2, TNFAIP6, AK4,
S100B, CDC37L1, ATP6V0E2, GOLT1B, CAST, ADI1, SPP1, PCK1, CCK, CIAO3, PDE8B, LMO4, STEAP1, BCAT1, NEFH, IER3IP1, KRT14, FABP7, PDZK1IP1, GALNT7, PRSS21, MAT2B, SELENOT, LTF, TYRP1,
MPO, GRB7, FMO1, COX7A2L, FOXG1, CFI, GPM6A, SOSTDC1, FGFR4, LSM3, AMD1, MT1F, AOC1, KDM3A, ITGAE, RFC5, CXCL8, RARRES1, SCGB2A2, NKX3-1, PI3, HLA-A, PPP1R13B, PRMT1, GCA,
LSM5, ADAMTS5, EIF5A, GDI2, AMACR, CDC45, CDC20, CXCL2, CRYAB, IGFBP2, GMDS, ERH, SPRR1B, HACD1, PKIG, CHL1, RAD23B, TARP, CAPN3, PLAAT4, SPARC, CHI3L2, ERBB4, EHHADH, FOLR1,
CALB1, EMX2, BAMBI, COL9A3, SOX17, HAT1, DHFR, ATP5MC2, PRKCH, CDH2, ZIC1, COCH, GPM6B, CHEK1, UCHL1, PRUNE2, HERPUD1, PTGER4, IRF1, DYNLL1, SCGB2A1, SERPINA3, FAM171A1, PCNA, S100A7,
CRIPT, B2M, MSRA, DNTT, IGFBP5, PLP1, SNRPG, HLA-B, CXCL5, ARL6IP1, ADD3, PPP2R2B, PCP4, KLF4, CRIP1, SCN3A, PHYH, MUC5AC

Down-regulated or lower (248):
ABCC10, ADCY9, ADGRF5, ADGRG2, ADIPOR2, AGR2, AMIGO2, ANOS1, ARID1A, ARMC9, ARNT2, ASNS, ASPN, ASS1, ATP2A3, AXL, BEX1, BICC1, BMP4, BST2, C1QA, C1QB, CASP10, CCDC92, CD163,
CD55, CDH11, CEACAM6, CEBPB, CFD, CFH, CHAC1, CHGB, CHST15, CLC, CNPY3, COL4A3, COL4A5, COL4A6, COL5A2, COMP, CST1, CTSA, CTSK, CTSL, CXCL14, DAAM2, DDAH1, DDR2, DDX3Y,
DKK1, DLC1, DMXL2, DOCK9, DPM3, DSE, DUSP11, DUSP5, EEF1A2, EHD2, EIF1AY, ELN, EPHA3, EXT1, FAM193A, FASN, FBLN1, FBLN2, FCHO1, FGA, FGB, FGG, FHL2, FNBP1, FOXF1,
FRZB, FSTL1, FUT1, GAA, GAS6, GCNT3, GEM, GNA11, GNA15, GPRC5A, GPRC5C, GREM1, GRINA, GRN, GSE1, GSTM3, HEPH, HLA-DPA1, HMGCS1, HSD17B2, HSPA1A, HSPB8, IGF1, IGF2R, IGFBP4,
IL1R1, INHBA, INHBB, INPP4B, IPO13, IRS1, IRS2, JCHAIN, JMJD6, KANK2, KDM5D, KIAA0232, KLHDC10, KRT18, KRT19, KRT8, LAMA2, LAMA3, LAMB1, LAMP1, LAP3, LAPTM4B, LGALS3BP, LGR4, LIMCH1,
LPCAT1, LY6E, MAEA, MAGEA3, MAGEA6, MAOA, MBOAT7, MCOLN1, MEST, MET, MFAP2, MGLL, MID1, MMP19, MMP2, MRPS2, MTCL1, MUC5B, MXRA5, MYH11, MYLK, MYO1D, MYOF, NDNF, NFATC4,
NFKB2, NID1, NIT1, NNMT, NPAS2, NPC1, NPTX2, NRIP1, NUCB1, NUP85, NXN, OLFML3, OPN3, OSBPL3, PAFAH1B1, PANK3, PBX1, PBX3, PCGF3, PEG10, PFKM, PGS1, PHACTR2, PIK3C2B, PLA1A,
PLA2G7, PLAC8, PLPP2, PLXNB2, PLXNC1, PON3, PPP1R3C, PRSS3, PSMF1, PTGIS, PTPN3, RAB25, RAB8A, RBM6, RGS5, RNASE1, RND3, RPS4Y1, RTN2, RXRA, S100P, SDC4, SEC14L1, SERPING1, SGCE,
SLC19A2, SLC20A1, SLC24A3, SLC30A1, SLC39A8, SLC75A1, SLC7A5, SLIT2, SMPDL3A, SNAI2, SNX7, SOWAHC, SPINK1, SPON2, SPRY1, SPRY4, SQLE, SRC, SRD5A1, SUB1, SULT1C2, SVEP1, TBC1D2B, TCTA, TENT4A,
TFAP2A, TGFB1, THBS2, TIMM9, TIMP1, TIMP3, TIPARP, TM4SF4, TPBG, TPD52, TPP1, TPST2, TRIO, TYMP, UBR4, UGDH, USP7, VKORC1, WASHC5, WWC3, ZBTB20, ZNF217, ZNF331

Set: API-001
